# LJP008 HA1E 24H-AGK-2-0.12

Organism: Homo sapiens
Source: Enrichr library LINCS L1000 Chem Pert
Set type: genes differentially expressed after treatment with a drug or compound
Resource: https://clue.io/

Up-regulated or higher (43):
- A2M (alpha-2-macroglobulin)
- ABCB1 (ATP binding cassette subfamily B member 1)
- ADGRG6 (adhesion G protein-coupled receptor G6)
- ALDH1A1 (aldehyde dehydrogenase 1 family member A1)
- AREG (amphiregulin)
- BPTF (bromodomain PHD finger transcription factor)
- CALM3 (calmodulin 3)
- CHGB (chromogranin B)
- DFFA (DNA fragmentation factor subunit alpha)
- EPAS1 (endothelial PAS domain protein 1)
- FHL1 (four and a half LIM domains 1)
- GRIA2 (glutamate ionotropic receptor AMPA type subunit 2)
- H2BC21 (H2B clustered histone 21)
- H2BC8 (H2B clustered histone 8)
- HCLS1 (hematopoietic cell-specific Lyn substrate 1)
- HES1 (hes family bHLH transcription factor 1)
- HLA-DQA1 (major histocompatibility complex, class II, DQ alpha 1)
- HMGCS2 (3-hydroxy-3-methylglutaryl-CoA synthase 2)
- HSPA2 (heat shock protein family A (Hsp70) member 2)
- ID1 (inhibitor of DNA binding 1)
- IFI6 (interferon alpha inducible protein 6)
- IL1R2 (interleukin 1 receptor type 2)
- KLF4 (KLF transcription factor 4)
- KLF6 (KLF transcription factor 6)
- MARCKS (myristoylated alanine rich protein kinase C substrate)
- MBNL2 (muscleblind like splicing regulator 2)
- MCOLN1 (mucolipin TRP cation channel 1)
- MFAP5 (microfibril associated protein 5)
- MX1 (MX dynamin like GTPase 1)
- MYO1D (myosin ID)
- PCDH9 (protocadherin 9)
- PDGFD (platelet derived growth factor D)
- RGS2 (regulator of G protein signaling 2)
- SCG5 (secretogranin V)
- SORL1 (sortilin related receptor 1)
- SULF1 (sulfatase 1)
- TRPS1 (transcriptional repressor GATA binding 1)
- TXNIP (thioredoxin interacting protein)
- UGT2B28 (UDP glucuronosyltransferase family 2 member B28)
- WSB1 (WD repeat and SOCS box containing 1)
- XIST (X inactive specific transcript)
- ZFP36L2 (ZFP36 like 2 zinc finger CCCH-type)
- ZSCAN18 (zinc finger and SCAN domain containing 18)

Down-regulated or lower (22):
- DMBT1 (deleted in malignant brain tumors 1)
- HBD (hemoglobin subunit delta)
- REEP5 (receptor accessory protein 5)
- MOK (MOK protein kinase)
- DNAJA3 (DnaJ heat shock protein family (Hsp40) member A3)
- LOX (lysyl oxidase)
- HBEGF (heparin binding EGF like growth factor)
- SFTPC (surfactant protein C)
- HSPB8 (heat shock protein family B (small) member 8)
- CST1 (cystatin SN)
- PRPF4 (pre-mRNA splicing tri-snRNP complex factor PRPF4)
- SERPINA1 (serpin family A member 1)
- SLC2A3 (solute carrier family 2 member 3)
- LSM5 (LSM5 homolog, U6 small nuclear RNA and mRNA degradation associated)
- HLA-DQA1 (major histocompatibility complex, class II, DQ alpha 1)
- NNMT (nicotinamide N-methyltransferase)
- DDX3Y (DEAD-box helicase 3 Y-linked)
- TSNAX (translin associated factor X)
- HBB (hemoglobin subunit beta)
- IRS2 (insulin receptor substrate 2)
- CTSH (cathepsin H)
- NPY1R (neuropeptide Y receptor Y1)
